Silenced gene: VKORC1
Species: Homo sapiens
Database: CM4AI KOLF21J CRISPRi Gene Perturbation Atlas, Harmonizome

Up-regulated genes (229):
AARS2, ABCB11, ADGRE3, ANGPT1, ANKRD13C, ANXA1, AOPEP, APOBEC1, APOL6, AQP7, AQP8, ARX, ASPA, ATOH1, B3GNT8, B4GALNT1, BARX1, BEND2, BOD1L1, BTBD19, C19orf44, C7orf57, C8orf74, CALML6, CAMP,
CAPNS2, CATSPER1, CATSPER3, CCDC170, CCDC198, CCDC73, CCDC83, CCDC85B, CEACAM5, CFAP107, CFB, CLDN9, CLEC6A, CLEC9A, CNTNAP4, COMP, COPG1, COX10, CRX, CSAG2, CSF1R, CST1, CYSLTR1, DAND5, DEFB107B,
DERPC, DNAAF1, DYNLT2, EBLN1, EFL1, EN1, ENTREP1, FAM163A, FAM180A, FAM237B, FAM240A, FGF17, FGL1, FNDC9, FOXR1, FPR2, GALNT5, GALP, GCGR, GCM1, GIMAP8, GJA3, GLT1D1, GP5, GPRC5A,
GRAP, GRB10, GUCY1A1, GYPE, HAPSTR2, HBA1, HBG1, HCK, HEATR9, HMX3, HNF4A, HSPB2, ICAM5, IFIH1, IL12RB1, IL1B, IL22RA1, IL9R, ITFG1, ITGA8, ITK, KCNC2, KIF13A, KLB, KLK11,
KPNA1, KRT16, KRTAP8-1, LAMP3, LBX2, LGALS1, LMTK2, LONRF3, LRG1, LRRC31, LRRD1, LY6G6D, LY96, LYLDT1, MAP3K19, MINAR2, MMP20, MROH2B, MS4A5, MS4A6E, MUC4, NEUROD2, NPBWR1, NPIPA7, NSUN4,
NYAP1, OAS2, ODAPH, OOSP1, OR13C3, OR1C1, OR2J2, OR4D1, OR51I1, OR56B2, OR5V1, OR6C76, PAG1, PAPOLB, PCDHGB3, PDZD9, PGR, PKD2L1, PKN2, PMIS2, POSTN, POU2F1, PRDM15, PRPH, PRSS33,
PSMA8, PSORS1C1, PTGDR2, PTGER2, PTPN20, RAB41, RAD51AP1, RADX, RALGDS, RAP2C, RPP21, RREB1, S100A9, S100B, SAMD5, SCGN, SCN9A, SCNN1B, SCPPPQ1, SDSL, SEPTIN14, SERPINC1, SFXN5, SIGLEC15, SIGLEC7,
SIMC1, SLC22A13, SLC28A3, SLC30A2, SLC6A2, SLITRK6, SMIM34, SOX30, SPACA3, SPACA5, SPACA7, SPAG8, SPATA22, SPINK14, SPMAP2L, STAC, SYTL4, TAFA3, TARM1, TAS2R10, TAS2R60, TBC1D28, TCP11, TDO2, TEKTL1,
TEX13C, TGM6, TGM7, TH, TMEM121, TMEM86B, TMEM88, TMEM89, TMPRSS13, TNFRSF19, TNS4, TPPP, TRPC6, TUBB8, TYR, UBE2U, UTS2R, VCX2, WDHD1, YY1AP1, ZAR1L, ZBTB6, ZNF132, ZNF280D, ZNF319,
ZNF648, ZNF679, ZNF705A, ZNF726
